Organism: Homo sapiens
Source: Harmonizome dataset CM4AI KOLF21J CRISPRi Gene Perturbation Atlas
Set type: gene perturbation
Association: gene-gene perturbation associations by differential expression of gene A following perturbation of gene B
Measurement: gene expression by RNA-seq

Increased expression (346):
CYP4A22, CPNE5, PSD2, MMRN1, IZUMO1, SCRG1, CLEC2A, ZFP28, CACNA1G, TUBA3D, CCNB3, TMEM184A, EBI3, TPH1, GPR75, ARSH, TPBGL, NDRG1, PLVAP, FGF9, NTRK1, BTBD16, HNF4A, MS4A6E, MAGEC3,
AOC1, GGN, TMEM45B, TEX101, SYTL5, EDAR, CD8A, TNFRSF18, LCP1, OR14A16, CLCA4, RERGL, TEX35, ST18, IFNK, STOML3, GPRC5A, MMP12, CLDN9, MSANTD1, GREM1, SDSL, TGM6, TGM4, TGM1,
DEFB134, LRRC55, PDYN, FAM221B, ZNF662, AKR1C2, CA9, TNFRSF9, C3orf22, PTGER1, OR52A5, OR1L8, KCNRG, SLC23A1, CASP4, CORT, FFAR4, GJB2, PAX2, GSTM5, CLEC19A, GFAP, FNDC7, GABRA6, FLI1,
MS4A15, PRR23C, GNLY, JCHAIN, NAPSA, CLEC14A, ATP1A4, SYNGR1, ACY3, EGFLAM, ABCC9, CLVS2, PRR29, ADH4, DIO1, SLC6A7, SERPINA10, TRDN, LGI1, ADAT3, MUC20, HBM, SLC5A9, PTK6, MAP3K7CL,
ATOH8, SERTM1, OLFML1, ISL1, DHH, COL6A5, VN1R2, OCM, ST6GALNAC1, CD200R1, HTD2, H2AC1, DNAAF6, C1QTNF9B, NHLH1, OAZ3, F2RL2, FOXN4, HNRNPCL2, F5, CLEC4D, TBX10, MAGIX, VWA3B, LOC124900192,
TPTE2, NR5A1, CNR2, GBX2, WNT4, TEX29, TRIML1, TBC1D3I, GOLGA8K, ERLN, SPMIP10, NLRP14, STRIT1, RIPK3, LY9, PENK, NCR3, CPHXL, RHEX, SEL1L2, GREP1, MDFIC2, CLUL1, NAT1, ITGA8,
CDHR5, SLITRK3, ZMYND12, GLP2R, KRT17, GBA3, STAB1, CDKN2A, CELA2A, SBSN, TACR2, POU4F1, DACT1, VSX2, PSORS1C2, MAG, OR8D4, C10orf67, FZD9, IL6, TLR1, SCGB1A1, RUNX3, VCX3A, CSF2RB,
SLC14A1, EDN1, DNAH10, GATA5, PIH1D2, KLHL1, FATE1, OR7D2, MS4A5, IGFBP5, ASIC4, DPRX, NUTM1, C11orf96, CLIC3, BTNL8, RAD51AP2, FGF14, FERMT1, UNC13D, ZNF773, HHLA1, SERINC5, JAZF1, FOSL1,
GAL, ADAMTS6, RIMKLA, KDM3A, RUNX2, CSPG4, CHCHD6, TOR3A, INTS10, LDHA, MYORG, GOLT1B, TRIM36, SV2B, SOD1, TMCC1, RGS9, MAEA, C12orf75, CLC, CEP76, ABHD17C, SLC39A8, NAA40, GDPD4,
CD1D, SLBP, TENM2, R3HCC1, ARL6IP1, RGMB, ZBTB38, BRINP1, FTL, MCU, STAM2, PPP1R2, ANKZF1, MOSPD1, PTTG1, SDHAF3, CTDSPL, PICK1, POLR2H, GBE1, GNAQ, ADAMTS16, CORO2A, CDC123, ODR4,
UPK3B, IL6ST-DT, IGFBP2, NQO1, BCL2L14, NARS1, KAT6A, RAB11FIP1, CCN1, SULT2B1, PUSL1, CCDC80, PROB1, GPX2, SLC37A2, IRS4, IPO5, TUBA1C, FAM162A, TAGLN, PPME1, BIK, ZMAT3, FGF4, SYCP1,
AK4, MSRB3, USP14, NRG1, DDT, SCIN, PSMB9, RASD2, TFAP2E, DSC3, CDH15, TSHR, MYO16, CXCL2, EFNB1, MIA3, MAML2, PFKP, EFCAB10, AXIN2, PIK3CB, ARHGAP26, STK32C, RUNX1T1, MAP2,
ARHGAP32, OMD, CPA6, NBPF11, FAM120A, DTYMK, NLGN1, SLC7A11, AFG2A, MAPK6, RBMS3, ANAPC10, HACD4, TKT, KCMF1, ITPR2, ABCB10, CNTNAP2, FTH1, ITPKB, PTPN14, PLXNA1, SLC2A1, NDUFA10, GLCCI1,
THOC2, STAMBP, SHTN1, SULF2, PGM1, WDR90, CENPE, TANC1, EPHA6, FKBP5, HADHB, USP40, MMS22L, STPG2, DCLRE1C, DET1, CREM, GARIN1B, TAS2R4, CRB3, QSOX1

Decreased expression (189):
KCNE4, TNFRSF13B, SULT1C4, ADM5, WBP2NL, PCYT1B, SHOX, PRSS51, PKNOX2, SRRM5, SYPL2, SAXO5, HAPLN1, DYDC1, ZNF570, MMP14, LRRTM4, TTLL9, LRRC61, IL2RB, FGFR1, BMP2, REM2, FAM181B, FRMD1,
ZBTB47, CNDP1, ARRDC4, TRIM15, DCST2, HIPK4, SERBP1, PSPN, MAP10, CPN1, BHMT, STPG4, CCDC163, IGSF10, COL27A1, PTH1R, DRD4, H4C11, UFSP1, ARMC5, HKDC1, SPMIP2, ANKRD11, SEMA4A, DNAJC19,
CCDC120, ZBTB32, SHANK2, H2BC5, PGGT1B, PKNOX1, PC, IL17RD, PTMA, FKBPL, ZNF33B, CD320, SNRPN, SNCB, ZSCAN1, CETN3, NDUFB3, ANKRD18B, SAMHD1, H3C7, DNAJC12, ABHD14A, TRPC3, CLCN1, IL17RE,
CARMIL3, HNRNPH3, ALOX12, RDH5, L1TD1, MYCBPAP, H1-3, ACAP1, SMKR1, SRRM2, AP1S2, IDH2, H1-0, ERAL1, INKA2, ZNF532, DHX36, YLPM1, GLIPR2, TIMP3, GTF2I, GGPS1, UQCC3, HAUS4, PNMA6A,
TM4SF18, CCDC62, TSBP1, TMEM186, ZNRF3, ANKRD33B, SALL2, SBNO2, CNMD, FAT3, TERF1, ZFR2, PTTG1IP, FGF2, SPNS1, CHRNA7, RCHY1, LZTFL1, FAM13A, SMIM7, RAD54L, SNTG1, CBX5, NAGLU, FBXO24,
KANSL3, MTA3, C19orf18, ZC4H2, FUBP1, VIPR1, IFFO1, NASP, SLIRP, MSANTD2, PA2G4, MCM2, MAN1C1, MMACHC, GFOD1, SMARCA4, TRPM3, ATL2, HNRNPU, RBX1, MTMR2, CREB1, PLPBP, MORF4L1, TUBB3,
NIP7, GPHRA, ZIC2, PHAX, PITPNA, ALDH4A1, SPACA6, AKR1E2, VPS45, ZNF579, TMPRSS9, NALF1, ITFG1, DRC11, SCNN1A, ANKRD6, HSPA5, SLC50A1, CTPS1, ZBED8L, PKP3, DXO, ABRACL, GRID2, TMEM106A,
SET, RALY, LNP1, FRMD4B, KLHDC2, ZNF526, ZNF266, HNRNPR, SYNM, MAP2K7, PTGIS, ECPAS, CCDC186, CUX2

Set: UBA3
ubiquitin-like modifier activating enzyme 3. The modification of proteins with ubiquitin is an important cellular mechanism for targeting abnormal or short-lived proteins for degradation. Ubiquitination involves at least three classes of enzymes: ubiquitin-activating enzymes, or E1s, ubiquitin-conjugating enzymes, or E2s, and ubiquitin-protein ligases, or E3s. This gene encodes a member of the E1 ubiquitin-activating enzyme family. The encoded enzyme associates with AppBp1, an amyloid beta precursor protein binding protein, to form a heterodimer, and then the enzyme complex activates NEDD8, a ubiquitin-like protein, which regulates cell division, signaling and embryogenesis. Multiple alternatively spliced transcript variants encoding distinct isoforms have been found for this gene. [provided by RefSeq, Jul 2008] (NCBI Entrez Gene Database, 9039)
